CPD002 MCF7 6H-bendroflumethiazide-10.0
Homo sapiens, Enrichr library LINCS L1000 Chem Pert

Set type: genes differentially expressed after treatment with a drug or compound
Resource: https://clue.io/

Up-regulated or higher (27):
- IL27RA (interleukin 27 receptor subunit alpha)
- DTNB (dystrobrevin beta)
- ADH6 (alcohol dehydrogenase 6 (class V))
- AKAP4 (A-kinase anchoring protein 4)
- COPS8 (COP9 signalosome subunit 8)
- DLG5 (discs large MAGUK scaffold protein 5)
- NOX4 (NADPH oxidase 4)
- NRG1 (neuregulin 1)
- CALU (calumenin)
- EYA2 (EYA transcriptional coactivator and phosphatase 2)
- ATP6V1E1 (ATPase H+ transporting V1 subunit E1)
- ADH7 (alcohol dehydrogenase 7 (class IV), mu or sigma polypeptide)
- FPR1 (formyl peptide receptor 1)
- FGA (fibrinogen alpha chain)
- ADCY2 (adenylate cyclase 2)
- DCUN1D4 (defective in cullin neddylation 1 domain containing 4)
- DLG3 (discs large MAGUK scaffold protein 3)
- DEFB1 (defensin beta 1)
- HMOX1 (heme oxygenase 1)
- PRR5 (proline rich 5)
- SNHG20 (small nucleolar RNA host gene 20)
- ARHGAP32 (Rho GTPase activating protein 32)
- ARHGEF6 (Rac/Cdc42 guanine nucleotide exchange factor 6)
- AKAP3 (A-kinase anchoring protein 3)
- PIGF (phosphatidylinositol glycan anchor biosynthesis class F)
- PIK3R4 (phosphoinositide-3-kinase regulatory subunit 4)
- EIF5A (eukaryotic translation initiation factor 5A)

Down-regulated or lower (33):
- NR4A2 (nuclear receptor subfamily 4 group A member 2)
- DBH (dopamine beta-hydroxylase)
- CDC14A (cell division cycle 14A)
- KRT31 (keratin 31)
- BCLAF1 (BCL2 associated transcription factor 1)
- ADAM17 (ADAM metallopeptidase domain 17)
- KLF3-AS1 (KLF3 antisense RNA 1)
- NRIP1 (nuclear receptor interacting protein 1)
- CCDC40 (coiled-coil domain 40 molecular ruler complex subunit)
- HDGFL3 (HDGF like 3)
- CAPG (capping actin protein, gelsolin like)
- HNRNPH2 (heterogeneous nuclear ribonucleoprotein H2)
- PIN1 (peptidylprolyl cis/trans isomerase, NIMA-interacting 1)
- DDX19A (DEAD-box helicase 19A)
- FBXO11 (F-box protein 11)
- EIF1AX (eukaryotic translation initiation factor 1A X-linked)
- AQP1 (aquaporin 1 (Colton blood group))
- RUNX1 (RUNX family transcription factor 1)
- E2F4 (E2F transcription factor 4)
- TCTA (T cell leukemia translocation altered)
- CCDC33 (coiled-coil domain containing 33)
- EPAS1 (endothelial PAS domain protein 1)
- ABCG1 (ATP binding cassette subfamily G member 1)
- PTMA (prothymosin alpha)
- APEH (acylaminoacyl-peptide hydrolase)
- SLC25A13 (solute carrier family 25 member 13)
- ALDH3A1 (aldehyde dehydrogenase 3 family member A1)
- CHIC2 (cysteine rich hydrophobic domain 2)
- EFCAB11 (EF-hand calcium binding domain 11)
- CACNB1 (calcium voltage-gated channel auxiliary subunit beta 1)
- GAR1 (GAR1 ribonucleoprotein)
- TMEM109 (transmembrane protein 109)
- DCAF6 (DDB1 and CUL4 associated factor 6)
